Organism: Homo sapiens
Source: Harmonizome dataset LINCS L1000 CMAP Chemical Perturbation Consensus Signatures
Set type: small molecule perturbation
Association: gene-small molecule associations by differential expression of gene following small molecule perturbation
Measurement: gene expression by L1000 assay

Increased expression (5):
PCK2, PAK1, CERS6, ALCAM, CPB1

Decreased expression (5):
STUB1 SLC35F2 WASHC5 CASP10 SOX10

Gene set: merbromin
